# LJP006 HME1 24H-fostamatinib-10

Organism: Homo sapiens
Source: Enrichr library LINCS L1000 Chem Pert
Set type: genes differentially expressed after treatment with a drug or compound
Resource: https://clue.io/

Up-regulated or higher (60):
ABAT, ACKR3, ADGRG2, AMIGO2, ANXA4, AOC1, AOX1, ASS1, CCN1, CHN2, CLDN3, COL1A1, COL3A1, CRYAB, CXCL14, DDX3Y, DEPTOR, DUSP4, EGR1, F2RL1, GLRX, GPNMB, GRN, HES1, HOPX,
IDS, IGFBP2, IGFBP5, ITGAV, ITM2B, ITM2C, KRT7, LOC100505650, MT1F, NDRG1, NEFL, NPTX2, NRCAM, OXTR, PLCB1, PLS1, PTK2B, RGS2, S100A11, SAT1, SCG5, SCNN1A, SDC4, SERPING1, SNAP25,
SNHG32, SOX4, SQSTM1, SST, TFPI2, THBS2, VAT1, VNN1, VPS28, WT1

Down-regulated or lower (50):
ALCAM, ANXA3, ATP6V0E2, CCNA2, CCNB2, CD69, CDC42, CDC42EP4, CENPE, CEP55, CKS1B, DHCR24, DHCR7, DLGAP5, ELP1, FAM171A1, FASN, FDFT1, FEN1, GYG1, H4C3, HMGCS1, IDI1, IGL, INSIG1,
ITGA6, KIF20A, KIF5B, LDLR, LRIG1, LTF, LYZ, MALL, MAP7, MB, MSMO1, NAA15, PDE4B, PLK1, PRC1, REEP1, RGCC, SOX11, STEAP1, TGFBR2, TK1, UBE2S, USP13, VTCN1, ZBTB18
